PRKAR2A
Homo sapiens, Harmonizome dataset CM4AI KOLF21J CRISPRi Gene Perturbation Atlas

protein kinase, cAMP-dependent, regulatory, type II, alpha. cAMP is a signaling molecule important for a variety of cellular functions. cAMP exerts its effects by activating the cAMP-dependent protein kinase, which transduces the signal through phosphorylation of different target proteins. The inactive kinase holoenzyme is a tetramer composed of two regulatory and two catalytic subunits. cAMP causes the dissociation of the inactive holoenzyme into a dimer of regulatory subunits bound to four cAMP and two free monomeric catalytic subunits. Four different regulatory subunits and three catalytic subunits have been identified in humans. The protein encoded by this gene is one of the regulatory subunits. This subunit can be phosphorylated by the activated catalytic subunit. It may interact with various A-kinase anchoring proteins and determine the subcellular localization of cAMP-dependent protein kinase. This subunit has been shown to regulate protein transport from endosomes to the Golgi apparatus and further to the endoplasmic reticulum (ER). [provided by RefSeq, Jul 2008] (NCBI Entrez Gene Database, 5576)

Set type: gene perturbation
Association: gene-gene perturbation associations by differential expression of gene A following perturbation of gene B
Measurement: gene expression by RNA-seq

Increased expression (239):
TXNDC2, MYOM3, LYZL6, TRIM74, C11orf87, ADGB, NRROS, GNAT3, C1orf146, CRH, OLFM4, MEI1, AKR1C2, FGL1, DNASE1L2, PCDHB9, MILR1, CCNB3, PDZD9, SKOR1, HBA1, ACVRL1, MEIKIN, HBM, DCST1,
IRX3, ASCL1, TMEM88, CDCP2, MMP13, TGM6, TTC36, TEX38, CD22, IL23R, TBATA, MYO1A, GALR2, ASGR2, IFT122, C2orf78, PNLDC1, BOLA2, CCDC87, LRRC38, NANOS2, HSFX4, STYXL2, C3AR1, TYROBP,
AMY1A, MYPN, GRAP, CSAG2, FRK, IL7R, GK3, SPATA46, SPEGNB, H3C13, CD8B2, CFAP276, CPHXL, TMEM225B, GARIN5B, SPEM2, CFAP206, STARD6, VCX3B, CAPN8, GPR4, GPR6, NDRG1, TMPRSS11D, SLC26A4,
SLC26A1, SDR9C7, BSND, ASPDH, TAS2R3, FRMD7, UTS2, GLIPR1L2, ATP2B3, DNASE2B, SPMIP10, IRF8, KLHL33, CAPN14, RGS9BP, ANKRD22, TRPM2, NKX6-3, HK3, UTS2B, LMAN1L, GCSAM, ITGB7, TBC1D10C, CYTH4,
RASL11A, SPHKAP, IL21R, CDHR5, CYP1A1, NOX3, CXCR4, WFDC6, GOLGA6A, FCRLB, SEC14L3, ISL2, DHH, HRCT1, TSPAN16, AGXT2, WNT7A, NUPR1, TBXA2R, CGB7, MOBP, SST, APOC2, SAMD9, POU4F1,
CERKL, CDH22, ITGB2, NOBOX, ZMYND10, FOXS1, MS4A7, PRSS55, PRSS57, SEL1L2, CRTAM, SUN3, ART1, FAM25C, BPIFB1, SLC7A4, LST1, AZGP1, WNT10B, NT5C1B, DNAJB13, CCL22, CRHBP, LRRC43, PCDHAC2,
PRSS33, OTP, PCDHGB4, NACA2, ALDH1A1, UNC119, SNRNP48, SENP8, SANBR, MAL2, MTMR10, RBM43, CD164L2, THG1L, ANGPT4, FAM131C, RHPN1, CYP26A1, TMEM229A, HCRTR2, GARIN2, SSH2, PDXDC1, GAN, NPDC1,
MCMDC2, H4C4, IGBP1, ANKRD13A, ZMYND8, STAP2, HTR2B, NIPAL4, BDP1, UBE2G2, KCNT2, IFNLR1, ZDHHC7, CHST2, KCNMB4, VRK1, RER1, AANAT, AOC2, PIERCE2, TFPI2, PKIB, NDUFS5, ZMYND11, IL1RAP,
FJX1, TMEM171, OARD1, RELA, DOK4, CHAF1A, OVGP1, SHROOM1, PDZRN3, CEP250, ZNHIT1, ZNF688, PCDH11X, HERC1, KCNJ8, ANKRD13B, ITPR2, SFT2D2, OIP5, ATP6V0A2, STYX, AKNA, LRRC45, RAI1, TMEM231,
GMPR, KCTD15, NOM1, EDA2R, GRM5, SLC38A10, ZSWIM5, RUMY3, TBCA, CD151, SNED1, FAM133B, FRMPD4, SKA2

Decreased expression (120):
- PRKAR2A (protein kinase cAMP-dependent type II regulatory subunit alpha)
- VWF (von Willebrand factor)
- NIPSNAP3B (nipsnap homolog 3B)
- MOB3A (MOB kinase activator 3A)
- ACSS1 (acyl-CoA synthetase short chain family member 1)
- LCAT (lecithin-cholesterol acyltransferase)
- KNTC1 (kinetochore associated 1)
- CDH10 (cadherin 10)
- PAGE4 (PAGE family member 4)
- SH2D7 (SH2 domain containing 7)
- C11orf16 (chromosome 11 open reading frame 16)
- TNFSF10 (TNF superfamily member 10)
- C19orf67 (chromosome 19 open reading frame 67)
- CHADL (chondroadherin like)
- TWIST1 (twist family bHLH transcription factor 1)
- LEP (leptin)
- GPAT2 (glycerol-3-phosphate acyltransferase 2, mitochondrial)
- COL15A1 (collagen type XV alpha 1 chain)
- KCNE2 (potassium voltage-gated channel subfamily E regulatory subunit 2)
- RNF112 (ring finger protein 112)
- EXTL1 (exostosin like glycosyltransferase 1)
- MMP19 (matrix metallopeptidase 19)
- HRH1 (histamine receptor H1)
- COX7A1 (cytochrome c oxidase subunit 7A1)
- MAGEB1 (MAGE family member B1)
- H4C12 (H4 clustered histone 12)
- LHFPL7 (LHFPL tetraspan subfamily member 7)
- GLYATL1B (glycine-N-acyltransferase like 1B)
- RAG1 (recombination activating 1)
- PCDHGA9 (protocadherin gamma subfamily A, 9)
- TNFRSF11B (TNF receptor superfamily member 11b)
- MYH7B (myosin heavy chain 7B)
- GIPR (gastric inhibitory polypeptide receptor)
- OCM (oncomodulin)
- PAPOLB (poly(A) polymerase beta)
- IMPG1 (interphotoreceptor matrix proteoglycan 1)
- LDB3 (LIM domain binding 3)
- CYP3A4 (cytochrome P450 family 3 subfamily A member 4)
- NPIPB4 (nuclear pore complex interacting protein family member B4)
- PKHD1L1 (PKHD1 like 1)
- ADGRF3 (adhesion G protein-coupled receptor F3)
- POU2AF3 (POU class 2 homeobox associating factor 3)
- BCL3 (BCL3 transcription coactivator)
- APP-DT (APP divergent transcript)
- HACD1 (3-hydroxyacyl-CoA dehydratase 1)
- NDUFB3 (NADH:ubiquinone oxidoreductase subunit B3)
- CD46 (CD46 molecule)
- AKAP3 (A-kinase anchoring protein 3)
- GDF3 (growth differentiation factor 3)
- XNDC1N (XRCC1 N-terminal domain containing 1, N-terminal like)
- PPP1R42 (protein phosphatase 1 regulatory subunit 42)
- PLEKHA1 (pleckstrin homology domain containing A1)
- RB1 (RB transcriptional corepressor 1)
- NRN1L (neuritin 1 like)
- PPP1R13B (protein phosphatase 1 regulatory subunit 13B)
- STARD7 (StAR related lipid transfer domain containing 7)
- TEAD1 (TEA domain transcription factor 1)
- LRRN2 (leucine rich repeat neuronal 2)
- CFAP54 (cilia and flagella associated protein 54)
- CCR10 (C-C motif chemokine receptor 10)
- RAP2C (RAP2C, member of RAS oncogene family)
- CCDC110 (coiled-coil domain containing 110)
- TCEAL8 (transcription elongation factor A like 8)
- CEP70 (centrosomal protein 70)
- USP3 (ubiquitin specific peptidase 3)
- CFAP210 (cilia and flagella associated protein 210)
- GMIP (GEM interacting protein)
- ZNF497 (zinc finger protein 497)
- ARHGAP12 (Rho GTPase activating protein 12)
- TNNI3K (TNNI3 interacting kinase)
- RNASEH2A (ribonuclease H2 subunit A)
- NOS1AP (nitric oxide synthase 1 adaptor protein)
- ALS2 (alsin Rho guanine nucleotide exchange factor ALS2)
- PFKM (phosphofructokinase, muscle)
- CPT1C (carnitine palmitoyltransferase 1C)
- ZNF524 (zinc finger protein 524)
- SLC46A1 (solute carrier family 46 member 1)
- DHX15 (DEAH-box helicase 15)
- RPGRIP1 (RPGR interacting protein 1)
- MANBA (mannosidase beta)
- MPZL2 (myelin protein zero like 2)
- DEGS2 (delta 4-desaturase, sphingolipid 2)
- ZNF527 (zinc finger protein 527)
- PEX2 (peroxisomal biogenesis factor 2)
- CPNE5 (copine 5)
- YPEL1 (yippee like 1)
- SDC4 (syndecan 4)
- PIGS (phosphatidylinositol glycan anchor biosynthesis class S)
- RABL2A (RAB, member of RAS oncogene family like 2A)
- RASA4 (RAS p21 protein activator 4)
- GRM2 (glutamate metabotropic receptor 2)
- ITSN1 (intersectin 1)
- MYEF2 (myelin expression factor 2)
- FAM13B (family with sequence similarity 13 member B)
- LBP (lipopolysaccharide binding protein)
- ARHGAP4 (Rho GTPase activating protein 4)
- CCDC85C (coiled-coil domain containing 85C)
- KLHL4 (kelch like family member 4)
- TRIM62 (tripartite motif containing 62)
- IL17RB (interleukin 17 receptor B)
- SPPL2B (signal peptide peptidase like 2B)
- WDR5 (WD repeat domain 5)
- CTC1 (CST telomere replication complex component 1)
- PEX13 (peroxisomal biogenesis factor 13)
- CALR (calreticulin)
- NBR1 (NBR1 autophagy cargo receptor)
- TMEM259 (transmembrane protein 259)
- LRRC2 (leucine rich repeat containing 2)
- TRIM5 (tripartite motif containing 5)
- CTCF (CCCTC-binding factor)
- EPB41L2 (erythrocyte membrane protein band 4.1 like 2)
- UBA2 (ubiquitin like modifier activating enzyme 2)
- ARL4D (ARF like GTPase 4D)
- SRI (sorcin)
- FAM227A (family with sequence similarity 227 member A)
- GDPD2 (glycerophosphodiester phosphodiesterase domain containing 2)
- PATL2 (PAT1 homolog 2)
- CXorf38 (chromosome X open reading frame 38)
- KCNAB1 (potassium voltage-gated channel subfamily A regulatory beta subunit 1)
- SEC14L5 (SEC14 like lipid binding 5)
